# CPC015 A375 6H-crotamiton-10.0

Organism: Homo sapiens
Source: Enrichr library LINCS L1000 Chem Pert
Set type: genes differentially expressed after treatment with a drug or compound
Resource: https://clue.io/

Up-regulated or higher (56):
- DNAH3 (dynein axonemal heavy chain 3)
- NUBP2 (NUBP iron-sulfur cluster assembly factor 2, cytosolic)
- ECHDC1 (ethylmalonyl-CoA decarboxylase 1)
- ATP6V0C (ATPase H+ transporting V0 subunit c)
- DUSP7 (dual specificity phosphatase 7)
- CALM1 (calmodulin 1)
- INPP5B (inositol polyphosphate-5-phosphatase B)
- AMZ2 (archaelysin family metallopeptidase 2)
- APLNR (apelin receptor)
- DTNB (dystrobrevin beta)
- C6orf62 (chromosome 6 open reading frame 62)
- ALDOB (aldolase, fructose-bisphosphate B)
- ABHD6 (abhydrolase domain containing 6, acylglycerol lipase)
- EHD3 (EH domain containing 3)
- CREBZF (CREB/ATF bZIP transcription factor)
- CIB2 (calcium and integrin binding family member 2)
- RUSF1 (RUS family member 1)
- ANK2 (ankyrin 2)
- G6PC2 (glucose-6-phosphatase catalytic subunit 2)
- AGL (amylo-alpha-1,6-glucosidase and 4-alpha-glucanotransferase)
- CCDC81 (coiled-coil domain containing 81)
- SPICE1 (spindle and centriole associated protein 1)
- CAPZA2 (capping actin protein of muscle Z-line subunit alpha 2)
- ABCA1 (ATP binding cassette subfamily A member 1)
- KRT8P12 (keratin 8 pseudogene 12)
- DPY19L1 (dpy-19 like C-mannosyltransferase 1)
- ADCK2 (aarF domain containing kinase 2)
- KHSRP (KH-type splicing regulatory protein)
- HNF4A (hepatocyte nuclear factor 4 alpha)
- FRZB (frizzled related protein)
- CD320 (CD320 molecule)
- BAHD1 (bromo adjacent homology domain containing 1)
- CD4 (CD4 molecule)
- ANKRD10 (ankyrin repeat domain 10)
- LOC440434
- EP300 (EP300 lysine acetyltransferase)
- RNF24 (ring finger protein 24)
- ALCAM (activated leukocyte cell adhesion molecule)
- CPNE3 (copine 3)
- KLK8 (kallikrein related peptidase 8)
- BAZ1B (bromodomain adjacent to zinc finger domain 1B)
- AKAP13 (A-kinase anchoring protein 13)
- ABCC6 (ATP binding cassette subfamily C member 6)
- ABCC3 (ATP binding cassette subfamily C member 3)
- ASPA (aspartoacylase)
- FBXO21 (F-box protein 21)
- CREBBP (CREB binding lysine acetyltransferase)
- ABAT (4-aminobutyrate aminotransferase)
- ESYT1 (extended synaptotagmin 1)
- CREM (cAMP responsive element modulator)
- NUDT7 (nudix hydrolase 7)
- EIF1AX (eukaryotic translation initiation factor 1A X-linked)
- AMPH (amphiphysin)
- CUL9 (cullin 9)
- CRB1 (crumbs cell polarity complex component 1)
- NSD2 (nuclear receptor binding SET domain protein 2)

Down-regulated or lower (45):
- ZWINT (ZW10 interacting kinetochore protein)
- ACAA2 (acetyl-CoA acyltransferase 2)
- URI1 (URI1 prefoldin like chaperone)
- KCNMA1 (potassium calcium-activated channel subfamily M alpha 1)
- PRKCI (protein kinase C iota)
- CSGALNACT2 (chondroitin sulfate N-acetylgalactosaminyltransferase 2)
- NRIP3 (nuclear receptor interacting protein 3)
- PTPN1 (protein tyrosine phosphatase non-receptor type 1)
- TJAP1 (tight junction associated protein 1)
- CDKN2D (cyclin dependent kinase inhibitor 2D)
- ALOX5AP (arachidonate 5-lipoxygenase activating protein)
- JMJD7 (jumonji domain containing 7)
- BCAR3 (BCAR3 adaptor protein, NSP family member)
- ARHGEF18 (Rho/Rac guanine nucleotide exchange factor 18)
- PIGF (phosphatidylinositol glycan anchor biosynthesis class F)
- ATG3 (autophagy related 3)
- TUBB6 (tubulin beta 6 class V)
- RASGRP2 (RAS guanyl releasing protein 2)
- CDK5RAP3 (CDK5 regulatory subunit associated protein 3)
- RGS9 (regulator of G protein signaling 9)
- GAPDH (glyceraldehyde-3-phosphate dehydrogenase)
- ZNF329 (zinc finger protein 329)
- SMC4 (structural maintenance of chromosomes 4)
- SLC19A4P (solute carrier family 19 member 4, pseudogene)
- CXCR5 (C-X-C motif chemokine receptor 5)
- CLU (clusterin)
- MIA2 (MIA SH3 domain ER export factor 2)
- CNTNAP2 (contactin associated protein 2)
- COPZ1 (coat protein complex I subunit zeta 1)
- JPT2 (Jupiter microtubule associated homolog 2)
- NRIP1 (nuclear receptor interacting protein 1)
- CEP68 (centrosomal protein 68)
- RAD50 (RAD50 double strand break repair protein)
- ZNF821 (zinc finger protein 821)
- CFLAR (CASP8 and FADD like apoptosis regulator)
- COPS8 (COP9 signalosome subunit 8)
- CHAC1 (ChaC glutathione specific gamma-glutamylcyclotransferase 1)
- ENSA (endosulfine alpha)
- COPS7B (COP9 signalosome subunit 7B)
- CCL17 (C-C motif chemokine ligand 17)
- HLF (HLF transcription factor, PAR bZIP family member)
- TBC1D1 (TBC1 domain family member 1)
- IGFBP1 (insulin like growth factor binding protein 1)
- CLTB (clathrin light chain B)
- ARHGEF3 (Rho guanine nucleotide exchange factor 3)
